Gene set: LJP007 HCC515 24H-XMD-885-3.33
Species: Homo sapiens
Database: Enrichr library LINCS L1000 Chem Pert
Set type: genes differentially expressed after treatment with a drug or compound
Resource: https://clue.io/

Up-regulated or higher (56):
ACKR3, ADCY9, ADH1B, ADIRF, AKR1C1, ALDH2, APOD, BASP1, BEX1, BEX4, BTG1, C14orf132, CCDC92, CES1, CFD, COX7A1, DDX3Y, DNAJC15, EIF1AY, ELOB, ENO2, FABP4, FADS1, FHL1, GJA1,
GPX3, GSTZ1, H1-2, H2AC6, H2BC12, H2BC12L, H2BC21, H2BC5, H2BC7, H3C10, HSPA2, KDM5D, MAGED1, MFAP3L, MYLIP, NEBL, PLCB4, POLD4, PRAF2, RPS4Y1, SERPINF1, SH3BGRL, SLC12A2, SNN, SYT1,
THBS1, TPD52L1, TSPYL4, TSPYL5, TUBA1A, TXNIP

Down-regulated or lower (52):
COL6A2, HOXB7, GUCY1A1, LRRC17, IGFBP3, KLK8, GPR171, YKT6, MICAL2, SPATS2L, PTGER4, RRM2, CFI, AZGP1, FOSL1, SLC7A7, TM4SF1, DTL, CENPF, SFRP4, ZFP36L1, APOBEC3B, XIST, ITM2A, S100A7,
SAMSN1, RBMS1, PLAAT4, GBP1, MUC16, ANPEP, SPRY2, LTF, FSCN1, PYCR1, SLC43A3, TARP, SPINK1, CTSE, CCDC86, KLK10, SLC4A4, SERPINA1, COL6A1, SFRP1, DPP4, HOPX, RGS2, CHI3L1, JCHAIN,
CD59, PDZK1IP1
